# Amitriptyline-160 mg/kg in Water-Rat-Heart-5d

Organism: Rattus norvegicus
Source: Enrichr library DrugMatrix
Set type: genes differentially expressed in rat or human cells and tissues after a compound
Resource: https://ntp.niehs.nih.gov/drugmatrix/

Up-regulated or higher (318):
Abcb6, Acaa2, Acadvl, Adgre5, Adprhl1, Afg3l2, Agpat1, Akr1a1, Akr1b1, Akt1, Akt2, Alas1, Alpk3, Anapc5, Ankmy2, Ap2m1, Apobec1, Arhgap21, Arl8b, Atp5f1d, Atp5mc1, Atp5mc2, Atp5mf, Baz1b, Bmp1,
Bnip1, Bola1, Bri3, Bsg, Btg2, C13h1orf115, C1h19orf81, C1qa, C1qc, C20h6orf136, Calm3, Ccl6, Cd63, Cd74, Cdipt, Cdv3l1, Cfl1, Chd4, Chkb, Cidea, Cisd3, Ckap5, Ckm, Clic2, Clic5,
Clu, Cmbl, Cog2, Col4a1, Commd10, Copb2, Cops4, Cops9, Coq10a, Coq5, Cox17, Cox5a, Cox6a2, Cryab, Cs, Ctdsp1, Ctsh, Cxxc5, Cyb5a, Cyp4b1, Cyp51, Dab2ip, Dcxr, Ddc, Decr1,
Dennd5a, Depp1, Dhrs7c, Dnlz, Dram2, Dync1li2, Edf1, Eef2, Efnb3, Ehd2, Eif3h, Eif4a1, Eif5, Ezh1, Fabp4, Fam111a, Fbxw5, Fem1b, Fgf9, Fkbp1a, Folr1, Fos, Fth1, Fuom, Furin,
Fxr2, Gatad2b, Gclm, Gda, Gmppa, Golga7, Gpr21, Grpel1, Gstp1, Gypc, Hadh, Hadhb, Hand1, Hcfc1r1, Hdac7, Hddc3, Herpud1, Higd2a, Hprt1, Hrc, Hspb7, Htra3, Id3, Idh3g, Il16,
Inha, Inpp5a, Isyna1, Itga7, Itgb1bp2, Ivd, Kat2b, Kcnj8, Kcnk3, Kgd4, Klf15, Klf4, Pnp, Lamp1, Lamtor1, Ldhal1, Ldhb, Lias, LOC100125365, LOC100910973, LOC120101643, Lrp1, Luc7l2, Lzts2, Maf1,
Map1a, Map2k5, Map3k12, Mat2b, Mcee, Mdh2, Me3, Mfn1, Mgp, Mif, Mpc1, Mrpl15, Mrpl16, Mrps25, Mrps30, Mxd4, Mybpc3, Myh9, Myl3, Napg, Ndufa10l1, Ndufa5, Ndufb10, Ndufb11, Ndufb8,
Ndufs7, Neurl2, Nfe2l1, Nme1, Nnt, Nol3, Nop53, Npc2, Nrbp2, Obscn, Os9, Osgep, Oxa1l, Park7, Pcca, Pccb, Pdcd6ip, Pdk1, Pdp1, Penk, Pgap6, Phlda3, Phospho1, Plec, Plpp7,
Plxnd1, Pmp22, Pnrc2, Podxl, Popdc2, Ppm1a, Ppp1ca, Ppp1cc, Ppp1r18, Ppp1r3c, Ppp2ca, Prdx1, Prdx2, Prodh1, Prpsap2, Psmb3, Psmb7, Psmc2, Psmc4, Psmd11, Psmd2, Psmd3, Psmd4, Psme1, Psme2,
Ptgr1, Ptp4a3, Pts, Pxmp2, Pxmp4, Rab11b, Rab11fip5, Ramp2, Rex1bd, Rnasek, Rnaset2, Rock2, Rpl10, Rpl12, Rpl29, Rpl32, Rpl39, Rps11, Rps15, Rps17, Rps3a, Rps6, RT1-Da, Rtl8a, Rxrg,
S100a1, S100a4, Samm50, Sar1b, Scn1b, Scn7a, Scoc, Scp2, Sdhb, Selenow, Septin4, Sert1, Sesn1, Shank3, Sirt5, Slc6a8, Slpi, Smad5, Smpd1, Snapin, Snrpb, Sod1, Sod2, Sorbs1, Sox18,
Spcs3, Spink8, Sptbn1, Stmp1, Tagln2, Tarbp2, Tbca, Tgm2, Tgoln2, Thap3, Timm13, Timm21, Tle5, Tmem14c, Tmem212, Tmem223, Tmem256, Tmem50a, Tmem82, Tnfsf12, Trim28, Trim63, Trim72, Ttc1, Txndc15,
Txnip, Ube2b, Uqcc2, Uqcrc2, Urod, Use1, Vamp5, Vegfa, Vps25, Vps29, Vps4a, Wbp2, Wdr18, Ybx1, Ypel3, Zfp189, Zfp36, Zfp36l1

Down-regulated or lower (282):
Abra, Acadm, Acta1, Actr10, Adamts1, Adora3, Agl, Akap17a, Alas2, Amfr, Ankrd13c, Anxa5, Araf, Atf3, Atp1b1, Atp5f1a, Atp5f1c, Atp5mc3, Atp5pb, Atp6ap2, Babam2, Bag1, Bag2, Bag3, Banf1,
Bcap31, Bckdhb, Bmal1, Btbd1, Bzw1, C17h6orf62-ps1, C1qbp, Ca14, Calm2, Capn15, Card19, Casq2, Cav1, Cavin1, Cavin3, Ccl2, Ccn2, Ccnd2, Ccng1, Cd1d1, Cd36, Cdc42, Cdc50a, Cdkn1a, Chpt1,
Churc1, Ciao2b, Cisd1, Clpx, Coa5, Copa, Cox10, Cox7a2l, Cox8b, Cul3, Cycs, Dapk1, Dars1, Ddit4l, Ddx27, Ddx6, Dnajb6, Dnpep, Dot1l, Dus1l, Dusp3, Dusp7, Dynll2, Dynlt3, Eef1b2,
Eef1g, Egln1, Eif2s2, Eln, Emc2, Etfb, Fads3, Fam120a, Fech, Fermt2, Fhl1, Fhl2, Fitm2, Fmc1, G3bp2, Galnt11, Gbe1, Gja1, Glod5, Gpat4, Gpn1, Guk1, Hhatl, Hibadh, Hk1,
Hmga2, Hnrnpa1, Hnrnpk, Hopx, Hrg, Hsbp1, Hspa4, Hspa5, Hspb8, Hspe1, Ibsp, Immt, Inhbe, Iqsec2, Irf9, Isg20l1, Itgb1, Kcna2, Kcnt1, Kiaa1191, Klhl41, Kpna3, Krcc1, Lamtor3, Laptm4b,
Ldb3, Ldha, Lhfpl6, Lmcd1, Lmod2, LOC120102456, LOC685548, LOC690109, Ltap1, Macrod1, Mag, Mapk1, Mgat3, Mgst1, Micos10, Mims1, Mlip, Mrfap1, Mrpl11, Mrpl17, Mrpl28, Mrpl43, Mrps16, Mrps5, Msl2,
Mtus1, Mtx2, Myadm, Mylk3, Napa, Ndufa3, Ndufaf8, Ndufb5, Nexn, Nipsnap1, Nit2, Nlgn2, Nptn, Nptxr, Nrep, Optn, Pabir1, Pacc1, Pacsin2, Palm2akap2, Palmd, Pdia3, Pdlim3, Pecr, Perp,
Pgam1, Pgk1, Pgm5, Phb2, Phlda1, Pkdcc, Pklr, Plekhb2, Pln, Pnpla2, Ppif, Ppp2r1b, Prc1, Prkar2a, Prph, Psmb10, Psme4, Ptpn11, Pttg1ip, Qki, Rab6a, Ran, Rangrf, Rbbp7, Rbm18,
RBMXRT, Rcan2, Rdm1, Rere, Rhoa, Rhot1, Rmnd5a, Rnf10, Rpl23, Rps19, Rps8, Rpsa, S100a16, Sarnp, Scn4a, Sdcbp, Sdhd, Sec23a, Selenof, Serf2, Sh3bgr, Slain2, Slc25a3, Slc38a2, Slc4a1ap,
Sln, Snw1, Snx3, Sorbs2, Sparc, Sparcl1, Spop, St3gal6, Stat3, Sugp2, Sulf2, Swi5, Sypl1, Tacr1, Tceal8, Tceal9, Tcp11l2, Tfrc, Thada, Timm10, Timm17a, Timm8a1, Tmed2, Tmem11, Tmem147,
Tmem167b, Tmem65, Tnfrsf12a, Tnni3, Tnni3k, Tomm22, Tpd52l1, Tpm1, Tsc22d1, Tspan3, Ttn, Tubb4b, Txndc12, Ube2f, Ube2g2, Ugp2, Uqcc1, Uqcrh, Usp28, Usp5, Vegfb, Vim, Vmp1, Wdr1, Wdr13,
Wdr83os, Xirp1, Yaf2, Ywhah, Zc3h15-ps3, Zfp330, Zfp638
